Organism: Homo sapiens
Source: Enrichr library LINCS L1000 Chem Pert
Set type: genes differentially expressed after treatment with a drug or compound
Resource: https://clue.io/

Up-regulated or higher (86):
ABHD4, ADCY7, ALDH1A1, ARHGEF2, ASNS, ATF3, BAG3, CAPN6, CD14, CD55, CLEC2B, CLU, COL1A2, CTSE, CYB561, DDIT3, DLK1, DNAJB1, DNAJB2, DNAJB9, EDEM1, EIF2AK3, FCGBP, FGG, FOLR1,
GLRX, GPRC5B, GUSBP11, HERPUD1, HMGCS1, HMOX1, HSP90B1, HSPA1A, HSPA5, HSPA6, HSPA8, HSPB8, HSPH1, IGFBP5, IGHD, IGHM, IGKC, IGKV1-5, IGKV3-20, IGKV4-1, IGL, IGLJ3, IGLV1-40, IGLV2-23, ITM2A,
KCNK1, KDELR3, KIF14, MATN2, ME1, NEAT1, NEFL, NIBAN1, NSDHL, NUCB2, NUPR1, P4HA2, P4HB, PAN2, PDE4DIP, PHGDH, PIK3C2B, PSAP, PYCR1, QPRT, RBP1, RNASE4, SDF2L1, SERPINA1, SERPINA3,
SLC35B1, SPINK5, SQLE, STC2, SUCO, TENT5A, TGFBI, TTN, TUBA1A, UCHL1, XBP1

Down-regulated or lower (43):
IER3, FEZ1, ZFP36L2, PXDN, FGFR3, CD24, NOP56, RRS1, MT1E, FKBP5, MT1H, TGFBR2, PTMA, HES1, MT2A, EPCAM, ANPEP, TMSB15A, MT1X, PRPF4, JADE2, PLAT, ETS2, ADIRF, ID1,
ZBTB16, S100A8, CYBRD1, ITGB4, EREG, FDX1, MYC, F3, CD9, ACTA2, PDGFA, UBE2E3, F2RL1, DDX21, TIPARP, AREG, PDGFRA, THBS1

Gene list: LJP005 MCF10A 3H-geldanamycin-10
